Screen: Cell-essential genes from a targeted transcription factor screen in Hep-G2
Species: Homo sapiens
Database: BioGRID ORCS
Description: this is not a genome-wide screen; the authors screened a targeted kinase domain library in AML versus non-AML cells
Cells: Hep-G2 (Hepatoma Cell Line)
Setup: Timecourse, 12 Doublings
Phenotype: cell proliferation
Library: Human Kinase Domain-Focused CRISPR Knockout Library (CRISPRn, knockout, Cas9)
Format: Pool, negative selection
Genes scored: 479
Analysis: Log2 Fold Change (L2FC)
Hit criterion: Score.1 (CRISPR Score (CS)) < -1.5
Study: Tarumoto Y (2018), PMID 29526696

Hits (42):
- CHEK1 (checkpoint kinase 1): CRISPR Score (CS) -5.5
- AURKB (aurora kinase B): CRISPR Score (CS) -5.46
- ATR (ATR checkpoint kinase): CRISPR Score (CS) -5.36
- TRRAP (transformation/transcription domain associated protein): CRISPR Score (CS) -4.69
- CDC7 (cell division cycle 7): CRISPR Score (CS) -4.63
- PKMYT1 (protein kinase, membrane associated tyrosine/threonine 1): CRISPR Score (CS) -4.45
- PRP4K (pre-mRNA processing factor kinase PRP4K): CRISPR Score (CS) -4.19
- CDK9 (cyclin dependent kinase 9): CRISPR Score (CS) -4.18
- PLK4 (polo like kinase 4): CRISPR Score (CS) -4.03
- WEE1 (WEE1 G2 checkpoint kinase): CRISPR Score (CS) -3.91
- RIOK1 (RIO kinase 1): CRISPR Score (CS) -3.63
- CDK7 (cyclin dependent kinase 7): CRISPR Score (CS) -3.55
- CDK1 (cyclin dependent kinase 1): CRISPR Score (CS) -3.36
- RAF1 (Raf-1 proto-oncogene, serine/threonine kinase): CRISPR Score (CS) -3.22
- CDK12 (cyclin dependent kinase 12): CRISPR Score (CS) -3.14
- PLK1 (polo like kinase 1): CRISPR Score (CS) -2.97
- TRPM7 (transient receptor potential cation channel subfamily M member 7): CRISPR Score (CS) -2.95
- PIK3R4 (phosphoinositide-3-kinase regulatory subunit 4): CRISPR Score (CS) -2.93
- RIOK2 (RIO kinase 2): CRISPR Score (CS) -2.87
- CIT (citron rho-interacting serine/threonine kinase): CRISPR Score (CS) -2.86
- BUB1 (BUB1 mitotic checkpoint serine/threonine kinase): CRISPR Score (CS) -2.82
- BUB1B (BUB1 mitotic checkpoint serine/threonine kinase B): CRISPR Score (CS) -2.79
- MTOR (mechanistic target of rapamycin kinase): CRISPR Score (CS) -2.73
- TTK (TTK protein kinase): CRISPR Score (CS) -2.7
- AURKA (aurora kinase A): CRISPR Score (CS) -2.56
- ROCK2 (Rho associated coiled-coil containing protein kinase 2): CRISPR Score (CS) -2.51
- PRKDC (protein kinase, DNA-activated, catalytic subunit): CRISPR Score (CS) -2.5
- MAPK1 (mitogen-activated protein kinase 1): CRISPR Score (CS) -2.39
- BMPR1A (bone morphogenetic protein receptor type 1A): CRISPR Score (CS) -2.39
- BRAF (B-Raf proto-oncogene, serine/threonine kinase): CRISPR Score (CS) -2.19
- NRBP1 (nuclear receptor binding protein 1): CRISPR Score (CS) -2.13
- MAPK3 (mitogen-activated protein kinase 3): CRISPR Score (CS) -2.05
- GAK (cyclin G associated kinase): CRISPR Score (CS) -2.03
- WNK1 (WNK lysine deficient protein kinase 1): CRISPR Score (CS) -2.02
- ILK (integrin linked kinase): CRISPR Score (CS) -1.93
- PTK2 (protein tyrosine kinase 2): CRISPR Score (CS) -1.8
- CDK11A (cyclin dependent kinase 11A): CRISPR Score (CS) -1.79
- IGF1R (insulin like growth factor 1 receptor): CRISPR Score (CS) -1.67
- STK11 (serine/threonine kinase 11): CRISPR Score (CS) -1.65
- MAP2K2 (mitogen-activated protein kinase kinase 2): CRISPR Score (CS) -1.62
- CDK11B (cyclin dependent kinase 11B): CRISPR Score (CS) -1.58
- CDK6 (cyclin dependent kinase 6): CRISPR Score (CS) -1.53
